PRKCG
Homo sapiens, Harmonizome dataset LINCS L1000 CMAP CRISPR Knockout Consensus Signatures

protein kinase C, gamma. Protein kinase C (PKC) is a family of serine- and threonine-specific protein kinases that can be activated by calcium and second messenger diacylglycerol. PKC family members phosphorylate a wide variety of protein targets and are known to be involved in diverse cellular signaling pathways. PKC also serve as major receptors for phorbol esters, a class of tumor promoters. Each member of the PKC family has a specific expression profile and is believed to play distinct roles in cells. The protein encoded by this gene is one of the PKC family members. This protein kinase is expressed solely in the brain and spinal cord and its localization is restricted to neurons. It has been demonstrated that several neuronal functions, including long term potentiation (LTP) and long term depression (LTD), specifically require this kinase. Knockout studies in mice also suggest that this kinase may be involved in neuropathic pain development. Defects in this protein have been associated with neurodegenerative disorder spinocerebellar ataxia-14 (SCA14). [provided by RefSeq, Jul 2008] (NCBI Entrez Gene Database, 5582)

Link: https://ncbi.nlm.nih.gov/gene/5582
Set type: gene perturbation
Association: gene-gene associations by differential expression of gene A following perturbation of gene B
Measurement: gene expression by L1000 assay

Increased expression (250):
MT1F, IFI27, HSPB1, MT1H, MT1G, MT1E, MT2A, MT1HL1, MT1X, ADIRF, ATF3, H2BC5, DHRS2, DKK1, HTRA1, S100P, HSPA1A, THBS2, ASS1, SNAI2, MT1M, CCNA2, CA2, XIC, G0S2,
LCN2, PHLDA1, IFI44, CDKN1A, FABP4, CHAC1, BGN, FOLR1, DNAJA3, SCGB2A1, IL1R1, COL6A3, SLPI, LSM5, SST, NPTX2, CTSD, ID3, H2AC6, ISG15, FXYD5, GOLT1B, TM4SF1, LYPD1, BIRC3,
AHR, PLIN2, RND3, UCP2, COL5A2, NNMT, AMOTL2, TFPI2, PLAAT3, QPRT, TPBG, CMAHP, CFI, MX1, SGCE, AEBP1, AKAP12, VCAM1, RPS27L, PELI1, MSLN, OLFML3, MGLL, RARRES2, PPARG,
CXCL2, F2RL1, MRPL18, CCN2, TIPARP, MNAT1, CRK, AMIGO2, DYNLL1, EDN1, NAT1, TAX1BP3, MDK, LY96, CLEC2B, CHST15, SLC20A1, CP, EVI2A, COMP, MAP1LC3B, BCAT1, SNAPC1, SAMSN1, RGS4,
BST2, CRYAB, PROM1, FABP5, KLK10, H1-2, ASNS, FOXD1, DDIT3, DCN, ADGRG2, MIR22HG, LGALS3BP, TIMP3, VSIG4, IFIT3, SOX4, CFB, CXCL10, LGALS13, CXCL12, PIGP, ATP6V0B, BTG3, CITED2,
PITX3, PLSCR1, INHBA, ISLR, UGT2B28, ECM1, MXRA5, COL10A1, SUPV3L1, WTAP, DOK5, AREG, MMP7, STC2, CDH11, ARID4A, OLFML2A, FHL2, CLDN10, SNAP23, TMEM176B, LOXL2, FGFR1, TOX, BMP2,
PXDC1, ZFPM2, NUPR1, LMO2, RRAGD, MMP1, EPHA2, FCGBP, CEL, CLTB, SYNGR3, CD200, S100A11, TCN1, HTR2B, CLIC5, UBE2L6, GEM, DEFA4, HMOX1, C1QB, POLDIP2, RNASET2, MDFIC, SQSTM1,
UPP1, IFI30, RAB9A, COL11A1, IFI44L, RCAN1, ZNRD2, HMGN3, BICC1, CILP, LIMS1, PXDN, AOC1, CHI3L1, TIMP2, ARMCX6, OAS1, CRIP1, TMEM176A, SLC31A2, NRCAM, RGL1, ANXA3, FST, DACT1,
GPX2, MX2, NPY1R, DUSP5, POLR2D, ANXA1, YTHDF1, LEF1, ZBED2, OASL, LPAR6, CD53, RGS1, DMTF1, GULP1, FADD, GPR137B, RRAGC, ICAM2, DDA1, TFPI, SLC25A46, STAB1, FDX1, SLC30A1,
CEBPG, CTH, GPX7, SULT1C2, UGCG, H2BC12, IFITM1, GTF2B, NR2F6, FN1, MCUR1, TPM4, SGK1, EZR, NFKBIA, PIP4K2C, PLPP1, POSTN, LHFPL2, BCAR3, CDH6, TP53I3, ZNF706, MRC2, PRSS3

Decreased expression (249):
MAP7, RPS4Y1, EIF1AY, COL4A5, ADO, KDM5D, LRIG1, FASN, MAP3K5, ZDHHC6, DEGS1, HLA-DQA1, YBX3, LYN, IMPA2, SFTPA2, KRT6A, NUP85, IDH2, TOX3, KCNN2, PRKDC, BPHL, APLP2, GALNT7,
DDX3Y, S100A7, FIS1, SFN, NVL, CDH3, GRIA2, COL4A6, PRAME, SERPINB3, TTN, GRB7, SFTPB, RPL10, ELOVL5, SRSF1, KLRK1, ZBTB18, MBL2, DES, PRC1, LIG1, LGR5, USP9Y, LIMCH1,
XPO7, MLEC, KRT6B, PCDH9, HMG20B, PBX3, LY6D, SCGB1A1, TBC1D31, PRKCB, ANP32A, AKR7A2, SERPINB4, PGAP3, TBX3, GSAP, KIF20A, SERBP1, MTARC1, FBN2, TFF3, RAPSN, LTA4H, DLK1, P4HB,
HMGB2, SOX11, CPS1, CCNF, MED22, MB, FGFR3, BCLAF1, SFRP1, HNRNPA3, SVIL, SPRR1B, TGFBR3, BCL11A, DSP, PTCH1, ACACA, INPP5A, CRYM, ATP2A2, MAOA, CLCA2, ACP6, RRM1, TOP2A,
GGA1, ERMP1, ACTN2, GSTT1, FAM30A, ECI2, FOLH1B, ALDH5A1, CD52, TNKS, DUSP2, SHTN1, DACH1, ELOVL6, SELENOW, UTP18, XCL1, USP7, GPSM2, KRT15, NOP53, SMCHD1, NTRK2, AKR1B1, GSE1,
FOXA1, DDX17, MIA3, METTL3, DMPK, PSRC1, GCLC, SERPINB6, RNF41, DGS2, TIMELESS, LDB3, ACSL1, DIRAS3, CSE1L, ADCY1, KLK2, SERPINI1, ACTA1, CASQ2, LYPD3, TPX2, MYL2, CIAO3, TUBB2A,
ESRP2, GDI2, EIF2AK2, RPA1, LUC7L3, ALDH3A2, S100A2, TBCD, CAPN3, KLHDC3, FBXO28, TMEM168, VIM, ABHD17A, MPST, GPM6A, PACSIN3, CKAP5, EIF4B, HACD1, SMARCA1, BTBD2, ADAM15, RNH1, AGAP1,
CASC3, LGALS1, COX6A2, UBE2S, TYRP1, F12, ACP3, PSMD3, CKM, TCERG1, SUN2, BNIP3, KLK3, SIRT3, LYST, MAP2K6, PLCB4, CCKBR, TP53, HMGB3, NKX3-1, CDH1, RACGAP1, ESPL1, TARBP1,
SLC5A6, SNRPA, CKAP4, PPP3CA, CSRP3, COCH, SLC39A6, MXI1, KBTBD11, GALNT11, DLGAP5, MBOAT7, WSB2, MCM6, FCER2, FAM20B, PPP2R5C, LMNB2, FOXM1, CKAP2, SFTPC, SPEN, RFNG, TOM1L1, EEF2,
CS, TRIP13, DSC2, SUPT16H, SGMS1, CLCN3, LBR, AGPAT5, KCTD3, ITPR1, NAV2, NUCKS1, ATP1A2, FEM1B, FZD5, ACTC1, AKAP1, MYL3, BCL2, ATP2C2, FGR, H2AX, CLSTN1, PHKA1
